# MGS712 Murine age10wk heart aortic banding CHF1 Hey2 overexpression v control GSE13031

Organism: Mus musculus
Source: Enrichr library SysMyo Muscle Gene Sets
Set type: genes differentially expressed in disease samples or models against controls
Resource: http://sys-myo.rhcloud.com/

Down-regulated or lower (18):
- 4933401H06Rik (RIKEN cDNA 4933401H06 gene)
- Shb (src homology 2 domain-containing transforming protein B)
- Coq10b (coenzyme Q10B)
- Gmip (Gem-interacting protein)
- Vps33b (vacuolar protein sorting 33B)
- OLFR64
- Gsdmcl2 (gasdermin C-like 2)
- Triobp (TRIO and F-actin binding protein)
- Rmi2 (RecQ mediated genome instability 2)
- Erich6b (glutamate rich 6B)
- Rbm12b1 (RNA binding motif protein 12 B1)
- Npy1r (neuropeptide Y receptor Y1)
- Pla2g5 (phospholipase A2, group V)
- Abcg1 (ATP binding cassette subfamily G member 1)
- Ca9 (carbonic anhydrase 9)
- Uevld (UEV and lactate/malate dehyrogenase domains)
- Fgfr1op2 (FGFR1 oncogene partner 2)
- Zkscan3 (zinc finger with KRAB and SCAN domains 3)

Study: GSE13031
